# Sparfloxacin-29 mg/kg in Corn Oil-Rat-Liver-3d

Organism: Rattus norvegicus
Source: Enrichr library DrugMatrix
Set type: genes differentially expressed in rat or human cells and tissues after a compound
Resource: https://ntp.niehs.nih.gov/drugmatrix/

Up-regulated or higher (288):
A2m, Aadac, Abcb11, Abhd14b, Acaa2, Acadm, Acadvl, Acat1, Acox2, Acp3, Adhfe1, Adora1, Adra2b, Adss2, Auh, Akr1a1, Akr1c3, Akr1d1, Akr7a3, Alb, Aldh3a2, Apoa1, Arf5, Asic3, Tat,
Atp5mc1, Atp5mc3, Azgp1, Baat, Babam2, Bcap31, Bcas2, Bckdhb, Bkgd, Bsg, Bzw1, C13h1orf115, C17h6orf62-ps1, C4bpa, Cbs, Ccdc47, Ccs, Cd14, Cd302, Cdh17, Cdo1, Cela1, Ces1c, Cfi, Chmp5,
Cib2, Cldn3, Cltc, Cmbl, Cmpk1, Copb2, Cops9, Cpb2, Cpq, Cpt1a, Cr1l, Crem, Crym, Csad, Csrp1, Cth, Ctsc, Cxcl9, Cyb5a, Cycs, Cyp2a2, Cyp2c11, Cyp2c22, Cyp3a18, Cyp3a23-3a1,
Dcxr, Ddc, Ddx1, Decr1, Dhtkd1, Dio1, Dnaja2, Dram2, Echs1, Enpp2, Ephx1, Erp29, Etf1, Fabp7, Fahd1, Fahd2a, Farsb, Fgb, Fmo1, Gamt, Gars1, Gc, Gclc, Gclm, Gdi2,
Gk, Glyatl2, Gnmt, Got2, Gprc5c, Gsr, Gsta2, Gstm1, Gstt3, Gys2, Hadh, Hao2, Higd2a, Hikeshi, Hoga1, Hp, Hprt1, Hsd17b12, HSD3B, Hsd3b7, Htra1, Icam1, Inmt, Insig2, Isca2,
Isyna1, Itih3, Kansl1l, Kat2b, Khk, Pnp, Kynu, Lamtor2, Lamtor4, Lcat, Ldha, Ldhal1, Ldhd, LOC302085, Lrp1, Lrp11, Lrpprc, Lypla1, Mal2, Maob, Map2k5, Mbl1, Mcee, Mdh2, Mgat4b,
Mgst1, Micos10, Mif, Mpc1, Mpst, Mrpl15, Mrpl16, Mrpl17, Mrpl41, Mrpl53, Mrps16, Mrps25, Mrps33, Msrb1, Ndufa10l1, Ndufa5, Nedd8, Ninj1, Nipsnap1, Nipsnap3a, Nit2, Nlrp6, Nnt, Npm1, Nr1h3,
Nrep, Orm1, Otc, P4hb, Pabir1, Pah, Pbld1, Pcca, Pck1, Pdia4, Pemt, Pfkfb1, Pgrmc1, Pigr, Plg, Pmvk, Pold4, Ppm1a, Ppp1cc, Prdx1, Prkd3, Proc, Prph, Psma1, Psma2,
Psmc1, Pyroxd2, Rarres2, Rbis, Rdh10, Rdh16, Rida, Rpl10, Rpl23, Rpl39, Rpl6, Rps10, Rps20, Rraga, Scp2, Sdf2l1, Sdhb, Sec11a, Sec11c, Sec22b, Sec23b, Selenof, Selenop, Sephs1, Serp1,
Serpina3m, Serpina3n, Serpind1, Shmt2, Slc10a1, Slc16a1, Slc19a2, Slc22a1, Slc25a3, Slc27a2, Slc2a2, Slc37a4, Slc66a2, Smim14, Sod2, Spcs3, Spp2, Srsf5, Ssr2, Ssr3, Stac3, Stmp1, Sult1a1, SULT1C1, Sult1e1,
Tacr1, Tfrc, Timm13, Timm21, Timm23, Tm4sf4, Tmbim6, Tmed2, Tmem14c, Tmem150a, Tmem176a, Tmem205, Tmem256, Tmem50a, Tmem97, Tmt1a, Tor1a, Tram1, Trir, Tsc22d1, Tspan12, Tst, Ttn, Tuba1b, Txnip,
Ubqln1, Ugdh, Ugp2, Ugt2b15, Uqcrc2, Vmp1, Vps29, Vrk3, Vtn, Xpo1, Yipf1, Ypel3, Ywhah

Down-regulated or lower (312):
Aacs, Abcc2, Abhd2, Abi1, Acaa1b, Acadl, Acads, Acly, Acsl1, Acsl4, Acss2, Adh1c, Adi1, Adipor2, Adora3, Adtrp, Ahcy, Akap17a, Akr1c14, Alcam, Ang, Ankrd13c, Apcs, Apoa2, Apoa5,
Apoc1, Apoe, Arhgef3, Arhgef7, Aspg, Atf3, Atg101, Atp2b1, Atp5mc2, Avpr1a, Bag3, Banf1, Btg2, C1qc, C2, C3, C4bpb, C9, Ca3, Calm2, Canx, Carhsp1, Cavin3, Ccdc80, Cd36,
Cd63, Cd74, Cdc50a, Cdc50b, Cdip1, CES5, Cfap20, Chac1, Chst10, Cideb, Cnot8, Comt, Cops4, Copz1, Cp, Cpa1, Cpne3, Crat, Crb3, Ctsl, Cxcl12, Cxxc5, Cyp2c6, Cyp2e1, Cyp51,
Cyp7a1, Dapk1, Ddhd1, Ddx24, Ddx6, Dgat2, Dnpep, Dpp4, Dpys, Dyrk2, Ebp, Eci3, Eef1b2, Eef2, Egfr, Ehhadh, Eif3h, Enpep, Etfb, Ets2, F10, F5, Faap24, Fabp1, Fads1,
Fads2, Fasn, Fbp1, Fcgrt, Fetub, Fmo5, Fos, Ftcd, Fth1, Gadd45a, Gbe1, Gck, Gda, Gdf15, Glod4, Glod5, Glul, Gne, Gnpnat1, Gsta3, Gusb, Hacd2, Hal, Hmga2, Hmgcr,
Hmgcs1, Hnrnpm, Hpn, Hrg, Hsd17b2, Hsd17b6, Hspa5, Hspa8, Hspe1, Ibsp, Icam2, Id2, Idi1, Ier2, Ifrd1, Igfbp2, Il33, Inhbe, Inpp5b, Itih4, Jpt2, Jun, Kctd6, Klf6, Klf9,
Kmo, Laptm4b, Lhpp, Lifr, Lipc, Lman1, Lmbrd1, LOC120101643, Lrp6, Ltap1, Macrod1, Man1a1, Med1, Mfsd2a, Mgat3, Mmp2, Mpnd, Mrps12, Mrps35, Mrps5, Msl2, Msmo1, Mtarc2, Mtdh, Mvd,
Mxd4, Napa, Ndufa3, Ndufb10, Ndufb7, Ndufs7, Nf1, Nfib, Nlgn2, Nme1, Nme2, Nme3, Npc2, Nr0b2, Nr1h4, Nsdhl, Ntmt1, Nudt4, Nupr1, Oaf, Onecut1, Osgin1, P2ry2, Papss2, Pecr,
Pgam1, Pgap2, Pgap6, Pgcka1, Pgrmc2, Phb2, Pitpnb, Pkdcc, Pklr, Plaat3, Plbd2, Plin3, Plk2, Plpp3, Polg2, Pon1, Popdc2, Ppp1r3c, Ppp3ca, Prlr, Prodh2, Psma4, Psma5, Psmb10, Psmb4,
Psmd2, Psme1, Psmg1, Ptgis, Pts, Pxmp2, Rbbp7, Rbp1, Rdh11, Reep6, Retsat, RGD1561181, RGD1564906, RGD1565157, Rnase4, Rnaset2, Rnf103, Rnf130, Rpl10a, Rpl12, Rpl29, Rpl32, Rpp14, Rps17, Rps19,
Rps3a, Rps6, Rps8, Rrbp1, S100a16, Sat2, Sc5d, Secisbp2l, Serpina10, Serpina3c, Serping1, Sert1, Sgta, Slc25a25, Slc25a30, Slc25a45, Slco2b1, Smad5, Smpd1, Snrnp25, Sod1, Son, Sptbn1, Srd5a1, Srrm2,
Stap2, Stard10, Stt3b, Sub1, Sult2a1, Swi5, Tcp1, Thnsl2, Tmed7, Tmed9, Tmem11, Tnfrsf9, Tpcn1, Tpt1, Tubb4b, Txn1, Ube2g2, UGT1A6, Unc5a, Unc93b1, Uqcrh, Urah, Urod, Use1, Vegfa,
Vkorc1, Wbp1l, Wbp2, Xpo7, Xylb, Ybx1, Zbtb7a, Zfand6, Zfhx4, Zfp36, Zfp36l1, Zfp513
